# TET2_KO_GDS4287_430_mouse_CMP - bone marrow progenitor population

Organism: Mus musculus (genes given as human orthologs)
Source: Harmonizome dataset GEO Signatures of Differentially Expressed Genes for Gene Perturbations
Set type: gene perturbation
Association: gene-gene associations by differential expression of gene A following perturbation of gene B
Measurement: gene expression by microarray

Increased expression (265):
FERD3L, SCARF1, RNF220, ICOS, ADAT2, HTR2B, SDC2, SMAGP, SMARCA4, IL15, ZNF627, SPRED3, THOC3, BIRC3, LRCH2, TMEM150C, UBE2S, H3C7, MRPL13, BCL2L15, L3HYPDH, FGFR3, GLRX2, FANCE, CLXN,
TMEM192, DEPDC7, FCER1A, CRISPLD1, AP4S1, HEXIM2, DRAM1, TRAT1, FABP4, MAP3K8, ODAM, CFAP184, MTMR7, LAYN, NUMB, ACTG1, F2RL1, SLC25A47, UQCRQ, PLAAT5, CST3, CCL4, ZNF726, THY1, SMIM19,
HLA-DRB5, AIF1L, MTTP, ZFP36L2, RNF4, GPAT3, CD74, MAMDC2, DACH2, ADAMTS2, DUOX1, NTNG2, SLC25A39, WSCD1, GTF3C3, SCNN1G, ATP6V1G2, NCF2, ABL1, CDH2, PPP1R3C, ROBO4, POLR2I, MCL1, INO80D,
IFI44L, MAN2B1, CYYR1, HCK, CPA6, SMAD1, HLA-DQA1, TEX2, GBP3, RRAS, CD83, PIP4K2B, EPS8L3, CACNA1F, RASGEF1B, NEGR1, ENTPD1, TRPT1, RAP1GAP2, OASL, CBR3, NLRP10, PECAM1, VTA1, MAP9,
SNX24, APOC2, FAM221A, TUBB2B, TCF3, SKP1, CCT7, NOVA2, TAF7L, NID2, CLCNKB, SLC16A2, PSMB4, SPTY2D1, CDK19, WDR5B, TIE1, NAT9, NMT1, HDHD2, SPIB, MORC4, CAPSL, NUDT4, MORN4,
HIPK3, SIGIRR, MB21D2, C5AR1, PKP1, DDX3X, GRTP1, TNRC18, SPSB4, PARD3, EFHD1, DCTN5, BLTP3B, PATZ1, GDF3, CLDN7, SPATS2, TOR1AIP2, FPR1, ATP6V0B, DHX34, TSHZ3, MKS1, C1QTNF3, CXCL14,
GP1BA, OARD1, AGK, ZNF605, NIBAN3, TMEFF1, IL12RB2, BATF2, ZNF711, IFI44, HNRNPA0, NIPSNAP2, RRP12, PDK4, KLHL9, PHF20L1, ERI3, CPPED1, SPIN4, TMTC2, MATCAP2, LAX1, ABCA5, POU1F1, DPYSL4,
PRSS23, STAC3, LYPLA2, HCAR1, CPZ, LIPT2, MEIOB, LRRN4, WIPI1, DCTN3, EQTN, PPFIBP2, FAH, CD200, PSMC2, RIMS1, ZBTB2, PPP1R42, SH3GL2, GAS2L2, BCL9L, CADM2, EPHB6, KCNJ1, VHL,
STRADA, GPC3, EEF1B2, REEP6, NFASC, EIF3L, VNN1, STK11IP, VDAC1, CARMIL1, CATSPER1, AGA, TSACC, MIX23, SRP19, ELAPOR1, BMP10, GPR31, MDM4, AGMO, SELP, WDR70, DPP10, GNB1, HSD17B1,
FCHSD1, OTUD3, PIAS1, TRIQK, GLUD1, NAXD, MUC13, SLC38A7, PLS3, ST6GALNAC2, BPIFC, TTC39A, ASB15, CACNG4, PHF21A, CCR1, ACSF2, AASS, RANBP17, KPNA1, MLYCD, SLC6A15, TLL1, POU2AF1, COL14A1,
HESX1, RFNG, FXYD1, LTB, PREP, LYPLAL1, IFT172, IQCF5, PPP4R3A, DUSP18, TRHDE, RPL36AL, SLC2A6, BHLHE22, SERPINA9

Decreased expression (212):
AASDH, ABCB10, ADAM8, ADAMTS5, ADGRL2, AIF1, AKR1C3, ALG8, AMPD3, ANKS1A, AP1S3, AQP11, ARHGAP9, ASB5, ATP23, ATP2B4, ATP5PB, ATP8B1, BCAS1, BIRC5, BLTP1, BOLA1, BPNT1, BTLA, CACNA1C,
CASS4, CBFB, CCDC183, CCDC73, CCIN, CD177, CD81, CDCA2, CDK20, CDO1, CHD5, CMAS, CNTN1, COMMD1, CPE, CPOX, CRY2, CSTF3, CYP4F12, DAND5, DDX3Y, DERL1, DNAJA4, DNASE2, DPM1,
DRG1, DYM, EDA2R, EFNA4, EIF2B2, ENPP1, EPHA6, ERMAP, FAM131A, FAM227A, FBXL7, FECH, FIGLA, FYTTD1, GALNT3, GFER, GIT2, GLRA1, GMCL1, GPBP1, GPC6, GPR155, GRID2IP, H4C12, HAAO,
HAUS8, HBG2, HELZ2, HEY2, HOMER2, HSPE1, IER5L, IFIT1B, IL10, IL33R, INHBB, IQCE, KCNG1, KCNJ3, KDM5D, KLRD1, KRTAP3-1, LENG1, LGI2, LPXN, LRRC52, MAP1LC3B, MARCHF3, MBNL3, MC2R,
MCUB, MDFIC, MEFV, METTL5, MICOS10, MMP12, MPP3, MRPS27, MTDH, MVB12A, MYH9, NECAP2, NLRP4, NPTX2, OLR1, OMD, ORAI3, ORC1, OSBPL7, PARD6B, PHGDH, PIAS3, PIK3R3, PIK3R6, PITHD1,
PLCXD2, PLCZ1, PLEKHA4, POLRMT, POMP, PPM1E, PRG2, PRMT2, PTPN21, PUM1, QSER1, RAB12, RASL11A, RBBP7, RBBP9, REC8, RHAG, RIC8B, RIGI, RNASEK, RNF149, RNF181, RPL17, RPL18, RPS6KC1,
SCARF2, SENP3, SGMS2, SH2D4B, SH3D19, SHISA2, SLC25A27, SLC25A33, SLC33A2, SLC38A5, SOWAHA, SPACA1, SPAG17, STARD6, STK24, STK3, STK4, STXBP6, SVIL, TANC1, TBC1D20, TDG, TESK1, TEX15, TEX26,
TICAM1, TIFAB, TJP3, TLR8, TMEM126B, TMEM178A, TMEM278, TNFSF11, TRIM16, TRIM39, TSTD1, TXNDC8, TYW3, UBE2B, UBE2E2, UBL5, UGP2, USP4, VPREB1, VWA2, WDFY1, WDR46, WDR82, WNT3A, WNT5A,
XDH, YWHAE, ZBTB24, ZBTB8A, ZDHHC14, ZDHHC9, ZFHX2, ZFHX3, ZNF324, ZNF426, ZNF438, ZNF704

Study: GDS4287
Link: http://www.ncbi.nlm.nih.gov/geo/query/acc.cgi?acc=GDS4287
